Gene set: Phenothiazine-386 mg/kg in Corn Oil-Rat-Liver-1d
Species: Rattus norvegicus
Database: Enrichr library DrugMatrix
Set type: genes differentially expressed in rat or human cells and tissues after a compound
Resource: https://ntp.niehs.nih.gov/drugmatrix/

Up-regulated or higher (287):
Mrpl17, Gsr, Pck2, Psmd13, Rpsa, Ninj1, Dpys, Pdia3, Ahcy, Mcrip2, Sod2, Akr7a3, ARD1, Apoa1, Nupr1, Glyatl2, Sdf2l1, Gars1, Eif3g, Gclm, Marchf6, Nit1, Srm, Clu, Commd5,
Psme4, Prph, Rpl10a, Ifrd1, Cyp1a1, Slc25a20, Acads, Hprt1, Ncl-ps1, Pgap6, Uso1, Manf, Cavin3, Fetub, Ubqln1, Ccs, Ephx1, Ugp2, Slc48a1, Smim14, Hspa8, A2m, Exosc4, Psmc5, Chchd3,
Psmb3, Rps11, Asns, Emc3, Rsl1d1, Ftcd, Srxn1, Psma4, Nqo1, Tcp1, Rpl23, Acox2, RGD1563521, St3gal6, C9, Cisd3, Dph3, Tnfrsf1a, Creg1, Bola1, Fkbp11, Afg3l2, Hmox1, Mat1a, Sars1,
Retsat, Abcf2, Exosc5, Anapc2, Swi5, Tor1a, Cuta, Gclc, Trir, Slc38a3, Tnfaip1, Rack1, Hspe1, UGT1A6, Serp1, Prps1, Cox19, Gnpnat1, Eef2, Creld1, Fam32a, Igfbp2, Osgin1, Gadd45a, Atp6v1c1,
Tmem147, Psmd6, Iars1, Jagn1, Cpt1a, Hmgn1, Etf1, Gc, Orm1, Reep6, Rab5if, Urah, Pbld1, Churc1, Bet1, Ces1e, Atp5mc1, Slc27a2, Nudt7, Rps20, Hspb8, Timm13, Lcn2, Mbl1, Cdv3l1,
Cox5a, Hmgcr, Wdr83os, Gspt1, Alb, Phb2, Slc38a4, Rad23b, Ssna1, Psmd2, Itih4, Plpp2, Pnpla2, Polr2i, Insyn1, Ppcs, Cyb5a, Kdelr1, Maf1, Acaa1b, Npm1, Eef1g, Ppp4r3a, Abhd14b, Timm23,
Hbs1l, Ubl4a, Gstm1, Gsta3, Yars1, Myd88, Gemin6, Pabir1, Lamtor1, Ubl3, Tmed2, Tpsb2, Psma5, Abcc3, Gstt3, Pcbp1, Slc22a1, Vdac3, Msmo1, Pex14, Hikeshi, Hadhb, Nob1, Rnf10, Tat, RGD1564906,
Bcap31, Itpa, Msrb1, Creld2, Slc3a2, Aox1, Pcsk6, Nsun2, Ipo4, Cpn1, Hp, Dhrs3, Cyp1a2, Fam98a, Eif4ebp1, Ppif, Shmt2, Enpp2, Tmt1a, Ugdh, C4bpb, Rps19, Akr1d1, Mrpl30, Psmd4,
Eif2s1, Ncln, Btf3, Rps6, Cnn3, Tfrc, Wdr12, Tsku, Rbm25l1, Sar1b, P4hb, Mrps18b, Esd, Hpn, Rps10, G0s2, C1qbp, Pum3, Rps8, Pgrmc1, Larp4b, Ptgr1, Slc25a33, Cyp2c6, Ipo7,
Akr1c14, Herpud1, Stard10, Rpl18, Dnaja2, Gstp1, Mrto4, Atp5f1d, Hrg, Psma1, Cyp3a23-3a1, Grpel1, Lgals8, Tprg1l, Psmc1, Pold4, Alas1, Cldn3, Gamt, Lrpprc, Rexo2, Clpp, Plau, Psmc4, Lsm10,
Tmem205, Rpl32, C4bpa, Psmd3, Slc25a10, Ung, Psat1, RGD1561181, Tmem176a, Lamtor4, Dynll1, Eif2s2, Dohh, Gsta2, Ndufb7, Bzw1, Fbxo21, Sec11a, Isyna1, Ciapin1, Fth1, Selenbp1, Gabarap, Adrm1, Cope,
Stbd1, Tmem126a, Sephs2, Hsd17b2, Fmo5, Tmem97, Haao, Acp2, Rcl1, Farsb, Usp5

Down-regulated or lower (313):
Adora3, Acly, SULT1C1, Prlr, Aldh6a1, Pmvk, Aldh3a2, F10, Notch2, Cyp2c11, Baat, Fcna, Btg2, Ppp1r3c, Rps15, Azgp1, Acadl, Ang, Cmbl, Fasn, Asic3, Pccb, Sumo3, Slc37a4, Pttg1ip,
Tram1, Rpl6, Gnmt, Ldhal1, Acsl1, Ebp, Fmo1, Pon1, Txndc15, Asgr2, Rps3a, Smad5, Sult1a1, Cdo1, Gusb, RGD1565157, Arap1, Anpep, Rnaset2, Eif4g2, Kynu, Serpina3c, Pigr, Pemt, Wbp1l,
Igfbp3, Uox, Sod1, Prelid1, Selenop, Grhpr, Nlgn2, Mcee, Cyp3a18, Abcc6, Lypla1, Nnt, Nit2, H1f0, Sub1, Acadvl, Rida, Cdk1, Apoa5, Znrf1, Eif5, Pck1, Lipc, Abca8a, Tmem256,
Mgmt, Eci3, Tmem50a, Pts, Nsdhl, Slc10a1, Ldha, Kcna2, Apoe, Prodh2, Adh1c, Nfe2l2, Cth, Ethe1, Psmb10, Tyrobp, Acss2, Psmb4, Serpina3m, Rdh11, Rps17, Mgst1, Prodh1, Acadm, Ehhadh,
Cd74, Psmg1, Aspg, Egfr, Hmga2, Rpl10, Mdh2, C1qa, Rbp1, Crem, Vkorc1, Serpind1, Aadac, Alad, Sc5d, Isca2, Dynlt3, Ca3, Atp5f1a, Macrod1, Cxcl12, Ugt2b15, Papss2, Mtarc2, Chmp5,
Cdkn1a, LOC120101643, Enpp3, Slc22a7, Tst, Cd36, Hmgcs1, LOC302085, Tpt1, HSD3B, Nipsnap3a, Hectd1, Mrpl15, Spp2, Kmt2b, Plpp3, Srd5a1, Zfp36l1, Fads1, Idi1, Psmb7, Tsc22d1, Apcs, Arhgef19, Chst10,
Sdhb, Slpi, Hacl1, Mxd4, Peli1, Nt5e, Plaat3, Tacr1, Depp1, Uqcrc2, Dpyd, Glul, RGD1565889, LOC685548, Mgat4b, Myh9, Glod5, Rarres2, Npc2, Acsl3, Adtrp, Plg, Cp, Vps51, Comt,
Cdc50a, CES5, Hao2, Dhtkd1, Ddx6, RT1-Da, Immt, Cpb2, Stt3b, Etfb, Ankrd13c, Pklr, Sult2a1, Helz2, Nr1h4, Mvd, Calm2, Ddc, Otc, Khk, Abcb11, Gldc, Cept1, Gorasp1, Mag,
Lman1, Tent2, Ei24, Stac3, Hsd17b10, Bckdhb, Gk, G6pc1, Aadat, Tspan12, Lage3, Carhsp1, Rab29, Maob, Csrp1, Psme1, Nptxr, Ccl6, Pnrc1, Acta2, Sdc2, Cycs, Dnpep, Cela1, Faap24,
Aif1, Adipor2, Cyp2c22, Alcam, Pxmp2, Fads2, Gda, Camk1, Tnfrsf9, Kat2b, Mst1, Slc25a30, Slco2b1, Htra1, Sparc, Dio1, C3, Rab38, Cyp51, Gck, Ndufb8, Stmn1, Cyp7a1, Bmal1, Cyp17a1,
Nrbp2, Rpl12, Rnls, Mpc1, C1qb, Ibsp, Nudt4, Upb1, Acox1, Cyp2f4, Akap4, Gjb1, Prdx4, Tbca, Rnase4, Banf1, Uqcrh, Fabp1, Cxxc5, Slc25a25, Cyp2e1, Map2k5, Psmb9, Gckr, Itih3,
Bach1, Lamp2, Amfr, Sert1, Ppa1, Fahd2a, Hspa5, Pnp, Smpd1, Idh3g, Hand1, Dnase1l3, Apoa2, Pgk1, Crot, Tmed7, Dgat2, Hspb3, Prdx1, Nrep, Slc39a8, Pecr, Mtarc1, Avpr1a, Apoc1,
Clpx, Dapk1, Pgrmc2, Iah1, Popdc2, Ctsc, Slc19a2, Asgr1, Hal, Lhpp, Insig2, Cyp4f6, Tgm2
